Set: ISO-1
Species: Homo sapiens
Database: Harmonizome dataset DeepCoverMOA Drug Mechanisms of Action
Link: https://pubchem.ncbi.nlm.nih.gov/compound/4633677
Set type: drug perturbation
Association: gene-small molecule associations by differential expression of gene following small molecule perturbation
Measurement: protein expression by mass spectrometry

High expression (100):
- ALDH1L2 (aldehyde dehydrogenase 1 family member L2)
- RAB19 (RAB19, member RAS oncogene family)
- JOSD1 (Josephin domain containing 1)
- GEMIN7 (gem nuclear organelle associated protein 7)
- FGFBP1 (fibroblast growth factor binding protein 1)
- ZNF624 (zinc finger protein 624)
- ENO1 (enolase 1)
- SH2B3 (SH2B adaptor protein 3)
- ROR1 (ROR family WNT receptor 1)
- ZSWIM7 (zinc finger SWIM-type containing 7)
- LRRCC1 (leucine rich repeat and coiled-coil centrosomal protein 1)
- CRBN (cereblon)
- TFAP4 (transcription factor AP-4)
- FN1 (fibronectin 1)
- SLC6A17 (solute carrier family 6 member 17)
- DUSP5 (dual specificity phosphatase 5)
- NKX2-8 (NK2 homeobox 8)
- ZNF451 (zinc finger protein 451)
- PRMT6 (protein arginine methyltransferase 6)
- MRPL50 (mitochondrial ribosomal protein L50)
- MYH13 (myosin heavy chain 13)
- POLE4 (DNA polymerase epsilon 4, accessory subunit)
- RELT (RELT TNF receptor)
- JAK2 (Janus kinase 2)
- EIF2B4 (eukaryotic translation initiation factor 2B subunit delta)
- PRSS8 (serine protease 8)
- ATXN7L3 (ataxin 7 like 3)
- ZMYND19 (zinc finger MYND-type containing 19)
- ZFP36 (ZFP36 zinc finger CCCH-type)
- AOC1 (amine oxidase copper containing 1)
- KLHL23 (kelch like family member 23)
- ZNF430 (zinc finger protein 430)
- CYBRD1 (cytochrome b reductase 1)
- TIAM2 (TIAM Rac1 associated GEF 2)
- SYNE1 (spectrin repeat containing nuclear envelope protein 1)
- FHIP1A (FHF complex subunit HOOK interacting protein 1A)
- PCGF1 (polycomb group ring finger 1)
- ZNF397 (zinc finger protein 397)
- COP1 (COP1 E3 ubiquitin ligase)
- TSTD1 (thiosulfate sulfurtransferase like domain containing 1)
- CDC42EP1 (CDC42 effector protein 1)
- LRRC58 (leucine rich repeat containing 58)
- DCAF4 (DDB1 and CUL4 associated factor 4)
- TMEM160 (transmembrane protein 160)
- JMJD8 (jumonji domain containing 8)
- HRH1 (histamine receptor H1)
- CTNND2 (catenin delta 2)
- TNS2 (tensin 2)
- WEE1 (WEE1 G2 checkpoint kinase)
- EEF1A1 (eukaryotic translation elongation factor 1 alpha 1)
- RNF19A (ring finger protein 19A, RBR E3 ubiquitin protein ligase)
- TMEM248 (transmembrane protein 248)
- PSMB9 (proteasome 20S subunit beta 9)
- HYLS1 (HYLS1 centriolar and ciliogenesis associated)
- MVK (mevalonate kinase)
- ADSS1 (adenylosuccinate synthase 1)
- PHC1 (polyhomeotic homolog 1)
- GPBP1 (GC-rich promoter binding protein 1)
- BBS10 (Bardet-Biedl syndrome 10)
- TNK2 (tyrosine kinase non receptor 2)
- GRB7 (growth factor receptor bound protein 7)
- TMEM131L (transmembrane 131 like)
- DNPH1 (2'-deoxynucleoside 5'-phosphate N-hydrolase 1)
- WHAMM (WASP homolog associated with actin, golgi membranes and microtubules)
- ARG2 (arginase 2)
- MT1L (metallothionein 1L (pseudogene))
- SLC39A8 (solute carrier family 39 member 8)
- AHI1 (Abelson helper integration site 1)
- LAMA1 (laminin subunit alpha 1)
- ZC3H14 (zinc finger CCCH-type containing 14)
- ZNF100 (zinc finger protein 100)
- NF1 (neurofibromin 1)
- RBMS2 (RNA binding motif single stranded interacting protein 2)
- ARMC7 (armadillo repeat containing 7)
- GATA6 (GATA binding protein 6)
- ANKRD13D (ankyrin repeat domain 13D)
- ZNF428 (zinc finger protein 428)
- TBPL2 (TATA-box binding protein like 2)
- ZGRF1 (zinc finger GRF-type containing 1)
- PLEKHG3 (pleckstrin homology and RhoGEF domain containing G3)
- IRX4 (iroquois homeobox 4)
- CENPL (centromere protein L)
- HSBP1 (heat shock factor binding protein 1)
- DNAH12 (dynein axonemal heavy chain 12)
- DERPC (DERPC proline and glycine rich nuclear protein)
- CRCP (CGRP receptor component)
- CYP2U1 (cytochrome P450 family 2 subfamily U member 1)
- CBLC (Cbl proto-oncogene C)
- ADCY9 (adenylate cyclase 9)
- MACF1 (microtubule actin crosslinking factor 1)
- FBXO5 (F-box protein 5)
- EPS8L1 (EPS8 signaling adaptor L1)
- ATF6 (activating transcription factor 6)
- ICOSLG (inducible T cell costimulator ligand)
- CORO2A (coronin 2A)
- HGH1 (HGH1 cochaperone)
- VCF1 (VCP nuclear cofactor family member 1)
- RIMOC1 (RAB7A interacting MON1-CCZ1 complex subunit 1)
- IFIH1 (interferon induced with helicase C domain 1)
- ITFG2 (integrin alpha FG-GAP repeat containing 2)

Low expression (100):
MCOLN2 ALPK3 ZNF12 TMEM39B CCDC150 PIP FKBP1A EPB41L1 ZNF503 BBS9 BTBD8 PLEKHA3 SPPL2B TSPYL2 TCTN2 GANC CLIC3 HFE ZNF362 NEU3 NDFIP2 MED26 EPB41L5 PRICKLE3 ATP5PF
CRISPLD2 HBA1 SH2D5 MAP2K5 NIPSNAP1 S100A14 MAPKBP1 MT-ATP6 GLMP PCLO SET CDPF1 CDKN1A TMEM231 KLC1 TMSB10 DCUN1D4 CFAP410 PCSK9 C1orf50 ATXN1L MIB2 RNF115 ADGRV1 PAQR7
DEF8 TMOD2 PKHD1L1 MSLN TNFRSF10B KIAA1958 ZCCHC10 VWA5A ARHGEF4 ERH TNFAIP1 DGAT1 CDC26 ARSK PTRHD1 PRG4 CDA MBOAT2 SLC35A3 SUMO1 SH2B2 TRAPPC6A LANCL3 TMC4 SLC26A11
MAPK8 MYZAP SZT2 MGST3 GPRASP2 ANTXR1 NMU SLC30A6 PRDM4 EMC10 ZSCAN26 SUGCT CYP1A1 OTC PRR36 ELOC TMPO NUDT6 LMBRD1 CBY1 TDG BAG4 GGACT ARL6IP6 DNASE2
